Gene set: CPC019 HT29 6H-BRD-K53638321-10.0
Species: Homo sapiens
Database: Enrichr library LINCS L1000 Chem Pert
Set type: genes differentially expressed after treatment with a drug or compound
Resource: https://clue.io/

Up-regulated or higher (12):
ADRA1A CACYBP CLPX DHRS2 DKK3 DSG2 EP400 EPOR NAXD NOTCH1 PRB1 PTK2B

Down-regulated or lower (20):
GABRR2, ANKRA2, NPEPL1, HSPG2, PKLR, RPL18, RPA1, SYNRG, RREB1, IDUA, AGO1, GDPD5, TEAD3, APOE, REEP4, C1RL, ZNHIT2, ATP1B1, IKBKB, ATP2B1
